Organism: Homo sapiens
Source: Enrichr library RNAseq Automatic GEO Signatures Human
Set type: genes differentially expressed between conditions of a GEO RNA-seq study

Up-regulated or higher (250):
HPS3, PCDHB11, SLC16A7, VMAC, EFNA3, BTBD8, CTD-3138B18.4, TRAF5, AC024937.6, KIZ, PDZD7, AC027682.1, EHMT2, VAT1, ZNF445, SCAI, CLEC7A, SEMA4D, STRN, OCLM, RIN3, MIS18BP1, AC026348.1, NHLRC3, BEND3P1,
CD1D, FAM185BP, PEX1, NPRL2, ARRB2, TMEM51, ZNF701, NAPSA, PTER, AVPI1, IFNAR2, TMEM117, ZBTB14, DCLRE1C, PRKCB, AFF3, TOM1L1, NFAM1, CTB-133G6.1, ENG, LRRC37A4P, CASD1, ACSF2, CTD-2132N18.3, FLT3,
CAPN12, HIBADH, TRDV3, CDH17, PLEKHM3, ZNF519, MIGA1, HTRA4, THRA, RP11-124L9.1, CYTIP, ZNF540, GTF2H2C, ASAH1, GP2, TNKS, NCEH1, GPR18, SDS, ARPIN, AC087163.2, TBC1D8B, LDLRAP1, PTPRE, TMEM109,
GPLD1, ADAM10, RAB42, TSSK3, NUMA1, RPRD2, ABHD4, EID2B, CTD-2583A14.10, RNASEL, FAT1, RNASE6, PCYOX1, PRKCE, KLHL21, TECRL, CNNM2, PARVA, CIPC, GGA2, AGBL4, EEPD1, ZNF704, CILK1, PCDH9,
ZBTB40, SFXN3, COG1, FN1, RNPC3, LPCAT4, SLAMF8, ERMP1, SMARCC2, RPL32P3, SLC39A10, OLFML2B, CLMN, BMPR2, KNTC1, TMEM107, PHF3, SEPTIN6, SMYD4, RP11-124L9.2, ZMYM3, TRAM2, RDH10, SCIMP, SNAPC3,
TRABD2A, DENND4C, SLC36A1, KAT6B, NME9, PARP4, MAP1LC3C, SLC7A8, ZNF740, CSF1R, MRS2, PPP1R12B, ZNF248, HERC1, RP11-124D2.7, PCDHB13, MPPE1, LMLN, CDS2, TCEAL8, AKAP9, RP11-142C4.4, NUDT3, PURA, TMEM71,
TP53INP1, CNNM3, SORBS3, AC093642.5, SETBP1, RAP2A, LPP, VCAN, KRABD2, SLC46A1, JMJD7-PLA2G4B, OSBPL10, RP11-536L3.4, FOXO4, TRIM52, CEP250, LRRC37A17P, SLC47A1, SLCO2B1, OIP5, KCTD12, EIF2AK4, NR1D2, SLIRP-OT1, HEATR6,
PIK3C2A, WDR72, CEP97, SRGAP2D, DYRK2, DIS3L, MAP3K9, YPEL2, ZNF776, DAPK2, FAM9C, TMEM176B, DPEP2, PKP2, RNASE1, FAM8A1, ATP6V0D2, FAM217B, BCAS4, VAMP4, PYGL, SCAMP1, PABPC1P11, MKRN2OS, CDK14,
DIP2A, CCR1, GOLGA8R, STRBP, BLTP1, EFCAB13, SENP7, MAP3K1, NFXL1, KCNE3, CMKLR1, BST1, LAX1, RP11-848G14.5, BPTF, RP11-345P4.6, APAF1, TSPAN4, PAIP2B, ARID1B, C2CD2L, CD36, ANTXRLP1, FABP3, SCG3,
CHAD, FOXJ2, CHST11, ZNF318, RNF44, CALCOCO1, SLC35E2A, CORO2A, BTBD9, RP11-175P13.3, CARF, NMT2, MXD1, FAXDC2, UBXN7, CRBN, RP11-248C1.3, SSH1, RAB37, KCNJ5, ZNF174, MNT, FPR3, SPICE1, ZNF205

Down-regulated or lower (250):
CTD-2545M3.6, RAB1B, SEMA7A, MAPK6, IPO4, BATF, NFKBIZ, ZNF784, ASTL, LACTB, UBALD2, MEPCE, IGFBP4, HLA-K, DUSP5, SMG9, PSMC3, C16orf46, CD83, NINJ1, CD59, ZBTB5, PLEK, RAB5IF, PES1,
CD69, IL6, TNFAIP6, EDF1, NXT1, IGLC1, ESPL1, BCL2A1, CXCL8, PUM3, BCL2L1, ZNG1F, MFSD2A, SLC39A1, WDR89, TNFRSF18, PSMA6, RELB, ANKRD33B, CGAS, GALNT6, SART1, TAGAP, GCH1, SCO2,
RP11-2C24.9, TMEM88, FAM110A, ECE1, NFKBID, OVCA2, MRPL39, BZW1, YJU2, CRB3, NOL6, CASZ1, PTX3, AEN, ZFP36, NFKB1, MRTO4, NUBP1, PTGER4, TP53, APBA3, CXorf65, PSMB10, IFNGR2, STX11,
TICAM1, PIM2, TMEM208, IL21R, PRDX6, PFDN2, HIGD1A, F3, IL1A, CCNI2, EEF2KMT, PLK3, MYC, MED19, SZRD1, NAMPT, CHMP4B, RARA, GTPBP4, BCL3, CDKN1A, IL1B, ORAI1, LSM6, CCL4,
PSMA5, NRAS, SLC35A2, KDM6B, EIF1, GARS1, DUSP2, EIF5B, TRAF1, PIM1, ARHGAP25, SPIB, THOC6, CYC1, ZFP36L1, DNAJA1, EHD1, CCT5, B4GALT5, WEE1, ELOVL7, BACC1, FOXP4, ANP32E, PIGV,
ZBTB10, PINX1, CTD-2369P2.10, MRPL14, SPATA2, G0S2, TTC4, KLHDC7B, OTUB1, NUP62, DUSP10, CTC-429P9.4, RP11-134F2.8, PRDX4, PMF1, ABCF1, CSK, PIM3, COX17, RELA, AFG2B, NFKBIB, GPX3, GPKOW, NECAP2,
ILF2, YIF1A, LTA, EIF5A, CCL4L2, TRAF4, SLC7A5, PUF60, TANK, PNO1, PTGS2, ALAS1, MCL1, IRF1, SOCS3, CYB561A3, IRF9, TMEM205, TNFAIP3, TFE3, IER5, TMEM64, MAT2A, CXCL1, CHAC1,
FBRS, NRBF2, RIPOR1, NFKBIE, RBM42, CD40, GPR137, TLCD1, CCL3L3, MAP3K8, VASP, ANXA7, TJAP1, RIPK2, TAMALIN, HNRNPAB, EBI3, BNIP1, PAICS, PPIL1, EREG, ALYREF, BUD31, MAFF, TOR3A,
NDUFB3, TNF, CCR7, PRKCD, ZNF140, CEBPG, CCL3, EEF1E1, NOLC1, INO80C, RBM17, RHOG, KHDRBS1, WNT10A, TNIP2, ARF4, ADPRH, GNL3, PPP1R15A, EMC9, ITPKC, SNRPG, RIOK1, PMAIP1, ZC3H12A,
NFKBIA, GJB2, GTF3C6, INHBA, TGIF2, TFRC, GRHPR, SMS, NCAPH2, JUNB, PFN1, PSMB3, PSMB6, ENSA, NFKB2, PLEKHO1, CTD-2369P2.12, DDX21, B3GNT7, MTHFD2, ICAM1, SNX11, ATG101, IGLL5, GTF2A2

Gene set: Cd74 Role Transcription Regulation GSE88956 1
Study: GSE88956
